Gene set: Elimusertib hydrochloride_NCI-H1792
Species: Homo sapiens
Database: Harmonizome dataset Tahoe Therapeutics Tahoe 100M Perturbation Atlas
Description: Elimusertib hydrochloride perturbation in NCI-H1792 cell line (Tahoe Therapeutics)
Set type: drug perturbation
Association: gene-drug perturbation associations by differential expression of gene following drug perturbation
Measurement: gene expression by RNA-seq

Increased expression (100):
AKAP12, SOD2, VIM, HNRNPA1, VEGFA, SERPINE1, OS9, FTH1, PCBP2, PPP1R15A, CEP250, SMAD3, LRRFIP1, MYH9, RNF213, MYC, EIF2AK2, ANGPTL4, APLP2, PLOD2, SLC6A6, NCOR2, SAMD9, PARP14, PABPC1,
FN1, RAD51B, NFE2L1, PLIN2, GYS1, EEF2, ADAMTS14, OAS3, EDIL3, MX1, LDHA, CFB, OAS2, CA12, TGM2, STAT1, NAV2, NFKBIA, IFIT2, CRIM1, KTN1, BNIP3L, ADAR, OPTN, RHBDF2,
HDAC9, CNOT12, EFEMP1, HILPDA, EHBP1L1, SUMF1, SOX9, FLNA, ERO1A, BIRC3, ALCAM, ADM, MAGI2, PFKP, PTPRB, MARCKS, PDIA4, IFI44L, RPL3, ARRDC3, TNFAIP3, NFATC2, TXNIP, GNPDA1, KIAA1217,
SHB, BACE2, DTX3L, PCDH7, EIF3B, BHLHE41, NOL3, MX2, C1R, PLEC, LOXL2, SLC16A3, ARHGEF10, RPL7, ICAM1, WWOX, JUN, DHRS3, MLPH, TRANK1, LHFPL2, RND3, SPTAN1, TNIP1, SPTBN1

Decreased expression (100):
CXCL8, PDE4D, CD44, CD55, CDH13, SDK1, HMGA2, FTL, STC1, NAMPT, CYP1B1, RBM39, NRG1, USP34, APBB2, GLCCI1, LOX, PTPN12, OSMR, AKAP13, GRB10, SRGAP1, PTGS2, EFNA5, ANTXR2,
MTSS1, RICTOR, TFPI2, PSD3, SIPA1L1, RAB1A, TMSB10, ARHGAP5, PITPNC1, MSRB3, NPC1, RBMS3, SLC5A3, VRK2, RAP1B, SEMA3A, RPL37A, JMJD1C, DNER, RABGEF1, TM4SF1, TAS2R14, HIF1A, GOLGA4, MAP4K4,
DPYD, NF1, CDK14, MKLN1, MEF2A, HIPK2, PID1, ADAMTS6, RAI14, CACNA2D3, NRP1, NUMB, PARD3, DNAJC1, VMP1, FUT8, RPLP1, CLMP, ITGA2, HSPA5, CSGALNACT1, NFAT5, AGAP1, IER3, RPL31,
ZC3H12C, LMAN1, RPS12, RUNX2, MON2, RPL35A, ELL2, TFPI, NCOA7, NAV3, RPS25, FBXL13, RPL37, RERE, SPRED2, NHS, JARID2, MBD5, RAB27B, ETV6, SUPT3H, WSB1, DLG1, MRPS6, GAPDH
